Organism: Homo sapiens
Source: Harmonizome dataset LINCS L1000 CMAP Signatures of Differentially Expressed Genes for Small Molecules
Set type: small molecule perturbation
Association: gene-small molecule associations by differential expression of gene following small molecule perturbation
Measurement: gene expression by L1000 assay

Increased expression (69):
- 1060P11.3
- ABCC3 (ATP binding cassette subfamily C member 3)
- ADAMTS1 (ADAM metallopeptidase with thrombospondin type 1 motif 1)
- AREG (amphiregulin)
- ARHGDIB (Rho GDP dissociation inhibitor beta)
- ASNS (asparagine synthetase (glutamine-hydrolyzing))
- BHLHE40 (basic helix-loop-helix family member e40)
- C3 (complement C3)
- CA1 (carbonic anhydrase 1)
- CLDN10 (claudin 10)
- CLEC11A (C-type lectin domain containing 11A)
- CXCL8 (C-X-C motif chemokine ligand 8)
- CXCR4 (C-X-C motif chemokine receptor 4)
- CYFIP1 (cytoplasmic FMR1 interacting protein 1)
- DDX3Y (DEAD-box helicase 3 Y-linked)
- DUSP2 (dual specificity phosphatase 2)
- EGR1 (early growth response 1)
- EGR3 (early growth response 3)
- EIF1AY (eukaryotic translation initiation factor 1A Y-linked)
- EREG (epiregulin)
- FABP7 (fatty acid binding protein 7)
- FASTKD5 (FASTK mitochondrial RNA regulator 5)
- FOSB (FosB proto-oncogene, AP-1 transcription factor subunit)
- GATA3 (GATA binding protein 3)
- GDPD5 (glycerophosphodiester phosphodiesterase domain containing 5)
- GNAI1 (G protein subunit alpha i1)
- GPC4 (glypican 4)
- H1-0 (H1.0 linker histone)
- IER3 (immediate early response 3)
- IFITM1 (interferon induced transmembrane protein 1)
- IFITM2 (interferon induced transmembrane protein 2)
- IGL (immunoglobulin lambda locus)
- IL1B (interleukin 1 beta)
- ITPR1 (inositol 1,4,5-trisphosphate receptor type 1)
- KBTBD11 (kelch repeat and BTB domain containing 11)
- KRT15 (keratin 15)
- KRT17 (keratin 17)
- KRT18 (keratin 18)
- ME1 (malic enzyme 1)
- MEIS3P1 (Meis homeobox 3 pseudogene 1)
- MET (MET proto-oncogene, receptor tyrosine kinase)
- MMP7 (matrix metallopeptidase 7)
- MYO5C (myosin VC)
- NME5 (NME/NM23 family member 5)
- NR4A2 (nuclear receptor subfamily 4 group A member 2)
- PAK1 (p21 (RAC1) activated kinase 1)
- PDZK1 (PDZ domain containing 1)
- PLAUR (plasminogen activator, urokinase receptor)
- PMAIP1 (phorbol-12-myristate-13-acetate-induced protein 1)
- PRKCB (protein kinase C beta)
- PRKCH (protein kinase C eta)
- PTGS2 (prostaglandin-endoperoxide synthase 2)
- RASGRP1 (RAS guanyl releasing protein 1)
- RBM3 (RNA binding motif protein 3)
- RGCC (regulator of cell cycle)
- SAP18 (Sin3A associated protein 18)
- SELL (selectin L)
- SERPINF1 (serpin family F member 1)
- SERPING1 (serpin family G member 1)
- SIK1 (salt inducible kinase 1)
- SLC2A3 (solute carrier family 2 member 3)
- SORBS2 (sorbin and SH3 domain containing 2)
- SPON1 (spondin 1)
- STAP2 (signal transducing adaptor family member 2)
- TICAM1 (TIR domain containing adaptor molecule 1)
- TPSAB1 (tryptase alpha/beta 1)
- TPSB2 (tryptase beta 2)
- TTC3 (tetratricopeptide repeat domain 3)
- WIF1 (Wnt inhibitory factor 1)

Decreased expression (57):
- ADRB2 (adrenoceptor beta 2)
- AKR1B10 (aldo-keto reductase family 1 member B10)
- AMIGO2 (adhesion molecule with Ig like domain 2)
- AURKB (aurora kinase B)
- AZGP1 (alpha-2-glycoprotein 1, zinc-binding)
- CAB39 (calcium binding protein 39)
- CASP3 (caspase 3)
- CBLB (Cbl proto-oncogene B)
- CBR3 (carbonyl reductase 3)
- CCNF (cyclin F)
- CDCA4 (cell division cycle associated 4)
- CHIC2 (cysteine rich hydrophobic domain 2)
- CKS2 (CDC28 protein kinase regulatory subunit 2)
- COQ8A (coenzyme Q8A)
- CPE (carboxypeptidase E)
- CRIP1 (cysteine rich protein 1)
- DPYSL3 (dihydropyrimidinase like 3)
- EGLN3 (egl-9 family hypoxia inducible factor 3)
- EIF5 (eukaryotic translation initiation factor 5)
- ENPP1 (ectonucleotide pyrophosphatase/phosphodiesterase 1)
- EPB41L4B (erythrocyte membrane protein band 4.1 like 4B)
- FMOD (fibromodulin)
- FZD7 (frizzled class receptor 7)
- GCH1 (GTP cyclohydrolase 1)
- GNG11 (G protein subunit gamma 11)
- HES1 (hes family bHLH transcription factor 1)
- HOXA5 (homeobox A5)
- HOXB6 (homeobox B6)
- IGF2BP3 (insulin like growth factor 2 mRNA binding protein 3)
- KDM3A (lysine demethylase 3A)
- KLHL9 (kelch like family member 9)
- KLK5 (kallikrein related peptidase 5)
- KYNU (kynureninase)
- LAMP5 (lysosome associated membrane protein 5)
- MEIS1 (Meis homeobox 1)
- MMP12 (matrix metallopeptidase 12)
- MYCN (MYCN proto-oncogene, bHLH transcription factor)
- ORMDL2 (ORMDL sphingolipid biosynthesis regulator 2)
- P4HA1 (prolyl 4-hydroxylase subunit alpha 1)
- PCK1 (phosphoenolpyruvate carboxykinase 1)
- PEG10 (paternally expressed 10)
- PLN (phospholamban)
- PRELP (proline and arginine rich end leucine rich repeat protein)
- PROM1 (prominin 1)
- PSRC1 (proline and serine rich coiled-coil 1)
- REEP1 (receptor accessory protein 1)
- SCGB1D2 (secretoglobin family 1D member 2)
- SLC25A46 (solute carrier family 25 member 46)
- TARP (TCR gamma alternate reading frame protein)
- TCF4 (transcription factor 4)
- TGFBR3 (transforming growth factor beta receptor 3)
- TMT1A (thiol methyltransferase 1A)
- TNS3 (tensin 3)
- TSPYL5 (TSPY like 5)
- UCHL1 (ubiquitin C-terminal hydrolase L1)
- ZMIZ1 (zinc finger MIZ-type containing 1)
- ZNF423 (zinc finger protein 423)

Gene set: BRD-K16189898_CHIR-99021_HME1_3_h_10_um
